Swi Snf Restrains Neoplasia GSE119779 1
Mus musculus, Enrichr library RNAseq Automatic GEO Signatures Mouse

Study: GSE119779
Set type: genes differentially expressed between conditions of a GEO RNA-seq study

Up-regulated or higher (250):
Nlgn2, Gm19680, Ssmem1, Eef1b2, Anxa13, Slc12a7, Ldhd, Dusp2, Sh3pxd2a, Aqp8, Emc1, Adam1b, Gm10275, Tnfaip8l1, Prkar1b, Fat4, Slc26a9, AC149090.1, Plxna3, Notch2, Nt5dc2, Umod, Tspyl2, Adamts19, Jph1,
Rpl34, Ydjc, Myrf, Slc25a48, Trim50, Rps5, Tfdp2, Rpl12, Gm12435, Tmem209, Myo1b, Gpr161, Tspan1, Pkhd1, Sned1, Lamb2, Rgs19, Nav2, Dtx4, Fstl3, Trmt1, Ak7, Hmgn1, Rpl13a, Rps2,
Acot6, Clu, Tm4sf4, Cad, Chrm1, Fbxo31, Gstm6, Ano9, Ttc23, Cp, Rps13, Cln6, GM21967, Lrsam1, Fcgbp, Liph, Xylt1, Mgat1, Ttr, Tmem268, Rplp0, Axin2, Pgcka1, Rpl15, Piga,
Kalrn, Chpf, Gstm1, Hadh, Rtn4rl1, Rpl37a, Pamr1, Naga, Eml3, Ttll6, Atp1b1, Ccng1, Gm12901, Nceh1, Rpl4, Impdh1, Cdhr2, Pter, Dapk1, Entpd3, Cisd3, Tmem116, Gaa, Htra3, Rps3,
Fez1, Hyal2, Pla2g1b, 2410002F23Rik, Cyp4v3, Slc5a8, Pithd1, Acacb, Cul9, Mims1, Zfp36l2, Cep126, Scamp5, Nomo1, Trim47, Plxnb2, Nudt8, Kif3c, Crp, Col27a1, Tcf24, Rps9, Ctrc, Ocln, Sgk2,
Ambp, Ttc3, Naaladl2, Plcl1, Klhl38, Fzd9, Rack1, Inpp5e, Prox1, Slit3, Peli2, Gria3, F2, Gde1, Asb11, Slc41a2, Abcc2, Cpm, Eda2r, Arhgef40, Gm28557, Polg2, Lancl3, Gm4332, Afm,
Nccrp1, Smarca1, Inha, Pdgfra, Depdc7, Syne3, Shmt1, Ajm1, Abcc6, Cacna1d, Qars1, Mmp14, Ints6l, Eif3f, Dcdc2a, Tmem43, Smpd3, Adh1, Rest, Nebl, Man2b2, Rpl14, Tenm2, Ung, Cgn,
Rpl30-ps9, Hif3a, Idh3a, Cald1, Lxn, Adap2, Spp1, Bex4, Cul7, Dpep1, Scara3, Ang, Taok3, Tspan3, Tbc1d16, Zscan2, Scara5, Procr, Rps23, Kcnk6, Sec16b, Nek1, Rpl6, Marveld1, Fgl2,
Slc38a4, Plp2, Npc2, S100g, Rtcb, Diaph1, Dglucy, Pisd-ps1, Adgrg1, Ctsl, Brca1, Rpl7, Rpl17, Penk, Rpl35rt, Pisd, Epb41l4a, Sorbs2, Cldn6, Hpgd, Zfp677, Plpp2, Zmat3, Obsl1, Sds,
Slc28a3, Gpr180, Cacfd1, Kif12, Cfh, Abcc3, Gsn, Plch2, Espn, Ahcyl2, Smagp, Pgf, Kit, Mrps18b, Plagl1, Zfp865, Gpr22, Prmt2ip, Sult1c2, Notum, Rnase4, Etv5, Scml4, Sema3b, Xk

Down-regulated or lower (250):
Klk1b4, Ubr2, Mthfd2, Baiap2l1, Hspb8, Cabp1, Limch1, Spns2, Setbp1, Stk35, Rhbdd1, Mpzl3, Mctp2, Mgme1, Padi2, Eeig1, Pcca, Kcnq1, Ell2, Chdh, Rbm18, Skil, Gck, Nxph2, Tollip,
Fxyd6, Sqle, Upf1, Tspan15, Oscp1, Plpp3, Klk1b5, Cdc42se1, Ptprb, Ccdc9b, Erp27, Marveld3, Dbt, Cnn3, Dock1, Ulk1, Frk, Camk2n1, Ppic, Igfbp3, Fblim1, Serpinb1a, Irag2, Arid1a, Nopchap1,
Rufy4, Naip2, Gsta3, Slc16a6, Ddx6, Egf, Mims2, Arsg, Ubc, Ccdc88c, Mcfd2, Yipf5, Usp2, Tead1, Ppp1r15b, Sox7, N4bp2l1, Smoc1, Cxxc4, Psd3, Sh3bgrl, Hdac4, Ttyh1, Sh3bgrl2, Dtx1,
Pcgf5, Gars1, Dexi, Esrrg, Ptprj, Acadsb, Nadk, Tmem64, Mat1a, Pde9a, Usp54, Bpnt2, Hs3st3b1, Arhgef2, Adrb2, Slc38a3, Ank, Hes1, Mgll, Nfatc1, Nr1d2, Gc, Mid1ip1, 4833439L19Rik, Atxn7,
Tmbim6, P4ha2, Niban2, Cacnb2, Itih4, Pcbp4, Cry2, Ciart, Prkaa2, Susd2, Pgm1, Ppp4r4, Mcf2l, Shroom3, Ncor2, Acsl5, Usp46, Mal2, Enho, Nek7, Rab11fip3, Pycr1, G2e3, Pcdh1, Ivd,
Pde2a, Cpe, Mapt, Ttc39a, Eng, Slc46a3, Slc6a9, Grn, Vipr1, Ippk, Get3, Cnr1, Mlph, Nek6, Gna14, Lrrc7, Tnfrsf21, Slc1a2, Unc79, Cbs, Trp53inp2, Ypel2, Sntb1, Vezt, Elovl5,
Aldh1l1, Coq10b, Thsd4, Tlcd4, Slc35d1, Cryab, Ddx5, Atp10d, Smad7, Ifi27, Bsg, Clic4, Azin1, Srgap3, Pkd1l2, Dynll2, Dync2h1, Zbtb18, Arhgap26, Srgap2, Glul, Hivep3, Urah, Sdha, Susd3,
Mast3, Nphs1, Dnajc6, Eci3, Ccbe1, Per2, Mcc, Ube2f, Top2b, Qsox2, Sptbn2, Pnlip, Sel1l3, Atp2c2, P2ry14, Syn2, Tbc1d9, Ptger3, Rnf39, Klk1b8, Stk40, Ppp1r3d, Peli1, Prdx4, Cyfip2,
Spdef, Dock5, Mlxip, Gjb1, Crb1, Aass, Arhgef10l, Ppard, Tns3, Lrrc75a, Ano1, Mbd1, Marchf6, BB114814, Apol7a, Lgals9, Gm20605, Pacsin2, Ptf1a, Tmeff1, Cdcp3, Arhgef26, Trim16, Lgals3bp, Ptprn2,
Lrrfip1, Sh3rf1, Adarb2, Lcmt1, D930020B18Rik, Deptor, Pkm, Nfic, Sardh, Myo1d, 2900026A02Rik, Serpina6, Nucb2, Ptprm, Pde3b, Slc9a9, Cyp39a1, Glp1r, Lfng, Pip5k1c, Lrrn1, BC034090, Hivep2, Angpt1, Ube2h
